Organism: Homo sapiens
Source: Harmonizome dataset NIBR DRUG-seq U2OS MoA Box Gene Expression Profiles
Set type: drug perturbation
Association: gene-drug perturbation associations by differential expression of gene following drug perturbation
Measurement: gene expression by RNA-seq

Increased expression (2):
NPY1R, EIF4E2

Decreased expression (24):
ZWINT, MCAM, TELO2, SIN3B, KRT7, CDK4, DESI2, NOB1, TIMM9, PAPOLA, PRAME, TTI1, SLC35D2, FERMT2, NBAS, MFN2, ZNF574, POMZP3, ASPHD2, SAP30L, XPC, YBX3, DPH7, DROSHA

Gene set: AB-12-PP61_0.01uM
Dose=0.01uM, 4-(2,6-difluoro-4-(3-(1-(piperidin-4-yl)-1H-pyrazol-4-yl)quinoxalin-5-yl)benzyl)morpholine, Jak2 Inhibitors targeting JAK1, JAK2, JAK3, TYK2 (Novartis, 46398810)
Link: https://pubchem.ncbi.nlm.nih.gov/compound/46398810
